Organism: Homo sapiens
Source: Harmonizome dataset CM4AI KOLF21J CRISPRi Gene Perturbation Atlas
Set type: gene perturbation
Association: gene-gene perturbation associations by differential expression of gene A following perturbation of gene B
Measurement: gene expression by RNA-seq

Increased expression (237):
CCDC42, KY, APPL2, CTRC, S100A1, AKR7L, TMEM150B, LILRB3, C9orf152, TECRL, TMEM158, SLC22A24, QRFP, DHRS9, MAJIN, IRX1, TM4SF20, PTH2, LY6L, NRAP, FAM9B, SLC7A13, RGPD3, OR4K1, KCNJ1,
GNAT3, TRPV5, PRL, UBE2U, SPINT3, GABRA6, HLX, CD300A, FABP12, OCSTAMP, CX3CR1, TMC2, MAS1, UBASH3A, GAD2, FGF6, PRSS22, SOST, OR5A2, S100A3, TMC3, GALR2, TCP11, PTGS1, TMEM121,
WNT8B, GNRH2, CRYGA, DDX27, PRDM13, ZC2HC1B, CDKN2B, DEFB109B, ELOVL3, DNAAF1, STMN4, SMLR1, GCSAM, GATA5, OR56B2, PGA5, SASH3, RHCG, MYH8, CFAP97D2, CLEC20A, H2BW2, CATSPERZ, SPATA46, DEPP1,
VSIR, CAVIN2, GBP1, PLEKHA6, TLR4, AKAP14, OR52A5, DNASE1L2, ADIPOQ, GLUD2, SOX14, OSGIN1, DDN, AZGP1, CHRND, VTN, TLR7, MSX2, PSAPL1, MAL, DSG1, GUCA1C, GPR6, HLF, LY86,
OR10A3, SLC17A8, TYR, OR1M1, SLC7A9, C2orf66, GLOD5, ARR3, TCEA3, SHOX2, IGFBP1, MAB21L1, KCNK3, CCL24, MYF5, MAGEA2B, POU4F1, SERPINB3, GOLGA6B, NPFFR1, CPA4, ITGB7, TBX1, CHRNA1, KLK4,
KLK12, KLK11, MAGED4B, SPHKAP, DLX5, GPR62, LMOD2, FOXE3, ENTPD8, PENK, CTSS, TRABD2A, MEPE, TIGIT, SLFN12L, TEX26, PPP1R3A, PADI6, ANKRD33, HHIPL2, SCN3A, SLC7A4, FUT3, USP38, GEMIN5,
LAMP3, TUBAL3, ST18, APLN, TMEM52B, KPNA7, OR6C74, GBA3, ITGBL1, SLC40A1, CYBB, TMEM88, ANXA8, GOLGA8T, GHRH, CMTM2, CIDEA, CHRFAM7A, SMPD1, PDK4, P2RY14, MYT1, PDK3, CCDC152, PEX19,
ACKR4, CYB561D2, TBC1D1, DLK2, PTX3, ABO, FAM209B, SLC25A45, SMIM38, RGS20, GARIN1B, CD82, ABCC11, VWA3A, VN1R1, CIMAP2, MYPN, FOXP3, ZNF316, SLC25A16, C22orf15, SHROOM4, RAD54B, CPD, ZNF444,
RPP25, DDX11, FASTKD5, RUSC1, RAPGEF3, MACC1, RECK, OTUD4, ELP4, MFNG, HPCAL1, ANKIB1, ADAM33, CFAP251, ADARB2, RCOR1, ABCF3, KIF4A, CHMP6, AAGAB, ETFA, SRPRA, PLS3, PPP2R5B, FRMD4A,
MYBPC2, GOLGA3, MTMR7, ECT2L, TTC39B, SPDL1, CBX7, SLC25A25, CNOT8, FAM124A, GPX1, KCNT2

Decreased expression (101):
- FNDC5 (fibronectin type III domain containing 5)
- PTH2R (parathyroid hormone 2 receptor)
- PLXNA2 (plexin A2)
- PARD6G (par-6 family cell polarity regulator gamma)
- MROH7 (maestro heat like repeat family member 7)
- OXCT2 (3-oxoacid CoA-transferase 2)
- VANGL2 (VANGL planar cell polarity protein 2)
- KREMEN2 (kringle containing transmembrane protein 2)
- ZNF324 (zinc finger protein 324)
- SLC9C2 (solute carrier family 9 member C2 (putative))
- SNX18 (sorting nexin 18)
- CAVIN4 (caveolae associated protein 4)
- OTOF (otoferlin)
- ELOVL7 (ELOVL fatty acid elongase 7)
- FBXO6 (F-box protein 6)
- PDCL2 (phosducin like 2)
- TSPAN17 (tetraspanin 17)
- STAC3 (SH3 and cysteine rich domain 3)
- NUDT21 (nudix hydrolase 21)
- METTL25 (methyltransferase like 25)
- TSACC (TSSK6 activating cochaperone)
- IQCN (IQ motif containing N)
- IFIT1B (interferon induced protein with tetratricopeptide repeats 1B)
- MSANTD1 (Myb/SANT DNA binding domain containing 1)
- HTR3E (5-hydroxytryptamine receptor 3E)
- BEST1 (bestrophin 1)
- ZNF441 (zinc finger protein 441)
- CLDN5 (claudin 5)
- CHRNA10 (cholinergic receptor nicotinic alpha 10 subunit)
- GSTT2 (glutathione S-transferase theta 2 (gene/pseudogene))
- IL12RB1 (interleukin 12 receptor subunit beta 1)
- SPHK1 (sphingosine kinase 1)
- ATOH7 (atonal bHLH transcription factor 7)
- SLC22A11 (solute carrier family 22 member 11)
- PROKR1 (prokineticin receptor 1)
- ABCG5 (ATP binding cassette subfamily G member 5)
- ITLN2 (intelectin 2)
- GRIN1 (glutamate ionotropic receptor NMDA type subunit 1)
- TREH (trehalase)
- RASGRP3 (RAS guanyl releasing protein 3)
- PRM1 (protamine 1)
- TBXA2R (thromboxane A2 receptor)
- IL40 (interleukin 40)
- KLHL6 (kelch like family member 6)
- S100Z (S100 calcium binding protein Z)
- SEZ6L (seizure related 6 homolog like)
- GPR150 (G protein-coupled receptor 150)
- PMP2 (peripheral myelin protein 2)
- MSTO1 (misato mitochondrial distribution and morphology regulator 1)
- CCDC62 (coiled-coil domain containing 62)
- RPL7A (ribosomal protein L7a)
- TASOR2 (transcription activation suppressor family member 2)
- PIERCE2 (piercer of microtubule wall 2)
- DNPH1 (2'-deoxynucleoside 5'-phosphate N-hydrolase 1)
- MATN2 (matrilin 2)
- CAV1 (caveolin 1)
- MBP (myelin basic protein)
- ZC3H12B (zinc finger CCCH-type containing 12B)
- LHPP (phospholysine phosphohistidine inorganic pyrophosphate phosphatase)
- PPP1R1A (protein phosphatase 1 regulatory inhibitor subunit 1A)
- NUDT5 (nudix hydrolase 5)
- WNT9A (Wnt family member 9A)
- AP3B2 (adaptor related protein complex 3 subunit beta 2)
- TAC1 (tachykinin precursor 1)
- ZNF777 (zinc finger protein 777)
- FBP2 (fructose-bisphosphatase 2)
- PDZD4 (PDZ domain containing 4)
- LRRC4C (leucine rich repeat containing 4C)
- RPL19 (ribosomal protein L19)
- NOA1 (nitric oxide associated 1)
- MRPL28 (mitochondrial ribosomal protein L28)
- COX6A1 (cytochrome c oxidase subunit 6A1)
- SLC22A23 (solute carrier family 22 member 23)
- DUSP5 (dual specificity phosphatase 5)
- ABI2 (abl interactor 2)
- REPS1 (RALBP1 associated Eps domain containing 1)
- LINS1 (lines homolog 1)
- EPHA2 (EPH receptor A2)
- FBXL20 (F-box and leucine rich repeat protein 20)
- NRG4 (neuregulin 4)
- PHF12 (PHD finger protein 12)
- FAM178B (family with sequence similarity 178 member B)
- BMPR2 (bone morphogenetic protein receptor type 2)
- RGS14 (regulator of G protein signaling 14)
- NGEF (neuronal guanine nucleotide exchange factor)
- STX1A (syntaxin 1A)
- PDP1 (pyruvate dehydrogenase phosphatase catalytic subunit 1)
- XPO7 (exportin 7)
- SLC39A4 (solute carrier family 39 member 4)
- PIGZ (phosphatidylinositol glycan anchor biosynthesis class Z (Gwada blood group))
- FBXO44 (F-box protein 44)
- STXBP3 (syntaxin binding protein 3)
- MFSD6 (major facilitator superfamily domain containing 6)
- CPAP (centrosome assembly and centriole elongation protein)
- STARD3 (StAR related lipid transfer domain containing 3)
- EIF1 (eukaryotic translation initiation factor 1)
- ING3 (inhibitor of growth family member 3)
- SAMSN1 (SAM domain, SH3 domain and nuclear localization signals 1)
- TAF6 (TATA-box binding protein associated factor 6)
- NUDT19 (nudix hydrolase 19)
- HDAC7 (histone deacetylase 7)

Set: CREB3
cAMP responsive element binding protein 3. This gene encodes a transcription factor that is a member of the leucine zipper family of DNA binding proteins. This protein binds to the cAMP-response element and regulates cell proliferation. The protein interacts with host cell factor C1, which also associates with the herpes simplex virus (HSV) protein VP16 that induces transcription of HSV immediate-early genes. This protein and VP16 both bind to the same site on host cell factor C1. It is thought that the interaction between this protein and host cell factor C1 plays a role in the establishment of latency during HSV infection. This protein also plays a role in leukocyte migration, tumor suppression, and endoplasmic reticulum stress-associated protein degradation. Additional transcript variants have been identified, but their biological validity has not been determined.[provided by RefSeq, Nov 2009] (NCBI Entrez Gene Database, 10488)
